# CPC006 A375 6H-BRD-K17140735-11.1

Organism: Homo sapiens
Source: Enrichr library LINCS L1000 Chem Pert
Set type: genes differentially expressed after treatment with a drug or compound
Resource: https://clue.io/

Up-regulated or higher (78):
PAX4, HLA-E, CDH3, ITSN1, ATP2B2, SYK, CDC40, DNMT1, ARID5B, PATJ, DNAI2, NPTN, IQCH, COPS8, WASHC3, HSPA13, AK2, LSM14A, TLCD3A, DICER1, NABP1, NR4A3, HIGD2A, DSG2, ITCH,
LRTM1, BIRC5, DUSP7, CARMIL1, TRAM2, MPP3, HNF4G, EXOSC4, DTNA, OGT, ANXA4, NOTCH1, PRAF2, UBQLN2, CAV2, AKR1C3, KCND3, NTRK2, PIH1D1, AGO2, DLGAP4, IGHM, CMAS, LAP3, CAPN10,
CBFA2T2, FOXC2, EGFR, C5, ATP6V0A1, DDX28, TRPM3, NRXN2, ZNF768, ANAPC13, SFRP1, IDH3B, NR3C1, XPNPEP1, CACNA1G, GMFB, GNS, NPHP4, JPT2, FZD3, PLCE1, GTF2H2B, ABI2, LRPAP1, SMYD3,
HEMK1, AQP1, ABR

Down-regulated or lower (37):
ADK, AKR1C1, AOAH, ARHGAP25, ARPP19, ATP2C1, ATXN7L1, BBIP1, BCAT1, BEX4, BMP15, CAPRIN2, CASKIN2, CD55, CHCHD7, COL4A6, CTTN, DAXX, DDX19A, DHRS2, EGFR, FBRS, FBXW4P1, FYN, GP2,
HCN2, HLA-DRA, HTR3A, NPRL2, NTRK2, OR10J1, PLA2G15, POP4, RPN1, SKP1, TMEM230, ZNF862
